# JUN (DataSet_03_143)

Organism: Homo sapiens
Source: KnockTF
Method: differential expression after knockdown or knockout of a transcription factor or cofactor; direction is not given

Most changed genes, in the source's order (500):
SYNGR4 MIR1246 TCHHL1 SYNDIG1L TAF7L JUN FBXL4 CNTNAP2 LIPI DNAJB3P FBP1 RHD OR2A4 FLJ46257 PPARGC1A IL6 DCT ZFP2 LHFPL7 OR10V1 MT1F THBS1 MYO18B PRDM7 PLPP7
CETN2 ANGPT4 NNMT MYOF ASCL4 GDPD5 AIDA SH3PXD2A ITPR3 GADD45B SMAD6 MIR628 LOC100127888 RCSD1 AIF1L CLDN6 SMG5 CCL3 SYK DPPA4 IGF1R IGFBP5 NSG1 ZNF141 KLHL24
SLC25A22 GK2 NDUFA6 TRIM2 KRTAP13-2 TPCN2 LOC644656 CLEC2B RAD51AP2 PKDCC OR5H1 TMEM174 SNX30 NMU PAQR8 SLC47A2 IGFBP7 ANXA1 SUV39H1 IL17D MS4A6E APOD SASH1 KLHL32 LOC644669
DKK1 MIR668 CCL3L3 FXYD6 DMRTC1 ZIC4 MYLK3 MIR885 UBL3 COX5B ST6GALNAC2 RTN4R LRRC61 SPTA1 SNORD115-48 CDC42EP4 CPPED1 MDC1 STC1 RNF130 HEY2 SEC61B FBXL13 FN3KRP CDH1
ASF1B INPP1 MIR141 NFIX CNEP1R1 SOX13 MIR1207 DPYSL3 SEL1L3 MTTP F8A1 SNORD113-5 POLI PPIL6 FANCI CCL17 FBXW10 PTBP3 CRIP2 TTTY1 MAL2 SOX1 CHST9 STEAP2 RTTN
SGSM2 CTSV RAD51AP1 DOT1L KYNU TCF7L2 ZNF569 CCNJ MYBL1 CENPQ IER3IP1 RHO KLHL42 GLYATL1 STRADB ARHGAP42 LOC388948 CDCA5 SERPINA13P RAB8B MIR181C CYP8B1 LIPN CLDN1 PLEKHH3
PRSS33 OLFM3 CDT1 CYGB SRXN1 PLA2G7 KLHDC8B DDIT4L CD300LF CRTAC1 DTL STMN3 STAMBPL1 LOC440896 CENPF KIF13A GABRD UGT1A1 SERPINA3 YES1 LRP11 MYO5A TAPBPL MRPS25 CHST8
WWTR1 PI15 MPPED2 ASB14 KLF14 CYLC2 ACTA2 DAGLB PER3 RBMY1F SLC17A8 CSRP1 HDX SAP30L OR3A1 ZFP90 ZZZ3 TPST1 PLP1 ZNF256 ETV5 UPF3B MYB RGS4 BLTP3A
MBD6 SOX14 SLC26A3 HHIPL2 NFE2 COL1A1 HELZ2 CEP135 HINT2 ANO2 OPTN ZP1 SNORA19 SELP NRBP2 GRAMD4 CABP4 IL7R APAF1 DCP2 JARID2 WDFY1 DLL1 CLDN4 E2F7
FRMD8 ZNF391 PRG2 ZNF175 OR2H2 FRMD7 BTG4 ATOSB ULBP2 EXOC3L2 TRAK2 ADNP2 GPRC5A TMEM119 JAK3 ELAPOR2 E2F6 ANKRD27 SH3BP4 CDS2 FA2H KCNU1 MIR604 ACD ZIC1
PAR4 FANCG PRKD1 CITED2 B4GALT5 MFGE8 TBR1 MET WNT11 SOX18 TMPRSS13 H2AC14 TELO2 PRAMEF17 PRKAB2 ARHGAP29 LINC00111 E2F2 TEX2 RHBDL3 MIR1468 SNORD2 MS4A8 DDX21 GUCA1A
SPTBN5 ATAD3C CEACAM20 CSF2 ZMYM4 MIR632 BTNL2 SLC10A5 KCNJ11 HSPB3 AVPR1A RFWD3 SLC2A8 RPIA DYNC1I1 PELI2 LOC728989 SH3BGRL2 GPHA2 TECTA DMRTC2 SLC9A1 RANGAP1 DEPDC1 DOK3
FOXJ2 OR10A7 ARHGDIB FBN1 JAZF1 CPSF6 LRRC14 CENPE LOC646324 GLIPR2 DERA ARL8A FSTL1 ADGRD2 SYNPO HCG9 PCDHB13 PAGE4 SPSB4 BEST1 FCHO2 NEDD4L TRPM1 LIG3 CLEC2L
PKM GINS2 BST2 PADI6 TNP2 HNRNPH3 IL13RA1 PPP2R1B ASB15 OR56B4 COPZ2 MIR328 LRRC43 GPR20 SBK2 STAC FAM13B VAX1 KLHL35 ASPM RFX7 HSDL2 DHRS3 DPYSL2 NOXA1
OBP2B LOC646870 CFTR RAB15 ZNF662 CENPU PRSS37 MXD4 MAP6 NLRP6 LOC100129726 MIR1243 LRP8 CEP68 GXYLT1 STIL CCP110 MSRB2 PRRX2 LOC342918 CA2 SHISA4 CDR2L WEE1 PDZD2
TRPC1 MIR554 HMGN4 MAS1 EIF4EBP2 RFPL3 HADHA HMOX2 RGS16 SNORD111B TMEM51 NPM2 SLC9A9 TIMELESS TMEM236 TMCO5A ZNF490 SIPA1L1 RHOV GLCE MIR759 KMT2D CXXC5 NPHS1 MIR155HG
BCAR3 CD47 CATSPER4 RIN2 SNHG9 IGFBP2 ADAM5 SLAIN1 TRIM64 LPIN1 RAB40B PBK PRMT3 TMEM167B PGBD1 MIR96 PTCHD1 GHRL FBXL7 ZNF551 OIP5 TTC33 ADAMTS17 RP2 IQCC
ZW10 TTLL4 CARD6 KLRB1 IL16 LOC100129138 CEBPD ANKDD1A LOC100132288 SH2D2A FAM76B CHRNA4 H4C7 EEPD1 SNORD70 REEP5 FABP6 EMILIN3 IMPA2 MGAT5 CCL8 METTL8 BUB1 TRIM63 SCARB2
NXPH3 MBD3 PLA2G12B TMED10 NUTM2F GRK7 ACTR3 DNASE2B SEC62 OPRD1 SMARCA1 TAF4B MFSD2B MIR450B TEX101 RAB31 ALCAM PLK4 ACKR5 PDE6H TMCO1 PHIP TEAD3 NODAL MAGEB16
CORO1C MIR196B CCDC150 RAP1GAP FPGT SNIP1 CCDC158 RAB11FIP3 WDR72 ACSBG1 MTMR12 TSHZ3 PGLYRP2 TTC31 TSPAN33 ARRDC1 JPH4 NLGN1 AADACL3 PBX3 TBCEL PFKP ADM CYBRD1 C1QB
